TPM2
Homo sapiens, Harmonizome dataset CM4AI KOLF21J CRISPRi Gene Perturbation Atlas

tropomyosin 2 (beta). This gene encodes beta-tropomyosin, a member of the actin filament binding protein family, and mainly expressed in slow, type 1 muscle fibers. Mutations in this gene can alter the expression of other sarcomeric tropomyosin proteins, and cause cap disease, nemaline myopathy and distal arthrogryposis syndromes. Alternatively spliced transcript variants encoding different isoforms have been found for this gene.[provided by RefSeq, Mar 2009] (NCBI Entrez Gene Database, 7169)

Set type: gene perturbation
Association: gene-gene perturbation associations by differential expression of gene A following perturbation of gene B
Measurement: gene expression by RNA-seq

Increased expression (225):
TNFSF4, TLE6, CABP4, IFITM10, FAM167A, MS4A4A, FAM209B, OR56A4, CIITA, HBA1, SPDYE6, CYP2C19, LOC112694756, SLC10A4, VMO1, CD6, SPMIP3, FOLR1, CPLX3, CDCP2, TSPAN12, CD19, NYAP2, SPINK4, SPINK6,
ENTHD1, SDR9C7, DNER, GJA3, TMPRSS11A, CARD18, LILRA6, PLEK, GUCY2F, PRELP, CRYGA, TAS2R13, TAS2R10, TAS2R19, CORO6, PTGS1, CPLX4, RSPH1, DNAI7, C1GALT1C1L, TSGA13, EPPIN, PRODH2, ADTRP, SHC2,
LRRC52, TRIM74, NPIPA3, GRP, CSNK2A2IP, ST6GALNAC1, HBG2, GPR35, VN1R2, TCERG1L, DNAAF1, FMOD, C20orf202, OR1C1, ERVW-1, EIF2S3B, H1-6, SPMIP1, CFAP97D2, SEPTIN12, H2BW2, DIPK1C, CIROP, CABCOCO1, CCDC198,
LORICRIN, MYEOV, MIOX, IL31RA, CCDC17, PCDHB10, PTPRC, PCDHA3, RAB44, TSPO2, PRB1, WEE2, SCRT1, TLR8, RNF113B, UGT2B7, GATA3, RNF183, LRRN4CL, LTA, LRRC73, LRRC72, C7orf57, CDK5R2, FOXL1,
KCNA6, NTSR2, MAPK11, ALOX5AP, IL36R, C5AR2, POU2AF1, DAND5, KRTAP10-8, GCM1, LMOD2, TRPM5, RTN4RL1, OR10G4, OXGR1, TCF21, SPINK9, DKK4, TESPA1, BTNL2, DNAJB13, AQP7, UBE3C, KLF2, PCDHGB5,
VAX2, IGFALS, HAVCR1, SMYD1, HSF4, PTPN7, CCDC179, ISLR, HEPACAM, SLC38A11, GPR179, NCR3, MROH2A, DCST1, OR5A1, CISH, GPT, SOST, C1orf105, ESPNL, DHX36, GOLGA8T, CFB, HES2, IL1B,
LHB, SEC14L3, THBD, RAB40AL, BPIFC, TGM6, KLK6, C8B, PIP, DMRT1, OTOP1, G3BP2, TSR2, ADGRD1, CELA2B, AOC2, MVB12B, KCNE1, PTTG1IP, RCAN2, SUFU, ELOA, ZNF548, SFMBT2, FBXO43,
PROM2, MAP1LC3B2, AHI1, CRYL1, BCL2L10, WDR5B, TOMM34, G6PD, KYNU, POLR3E, NUP62, PABIR3, KCNRG, HTR6, NFATC3, EML6, HLF, P4HA1, TTC5, PLXNB1, KHNYN, RNLS, VSTM4, TMEM80, MLANA,
ETNPPL, ACKR3, BMP8B, LCN15, PSMF1, KRTCAP3, BRD3, TTC14, NPTXR, TOE1, ZKSCAN7, ITFG2, HIPK2, NUP160, CYYR1, SCN4A, KCNK1, TRIB3, LBH, KCNIP3, RRN3, PTPN18, EMD, LHFPL5, HMGN5

Decreased expression (110):
ABCB1 CHD5 STXBP5 TPM2 SCT NLRC4 TMEM82 CCDC22 WNT9A PRPF39 DDX43 CYP3A43 TBC1D26 TAS2R5 SOX7 LCP1 BTC NOXO1 MYO1A SLC44A2 THSD1 LOC105378220 SERTM1 FAM161B PCDHGA11
SLC39A5 LIPG ACOT6 FAM131C MAP3K4-AS1 FIBIN DRD3 BST1 ZNF226 LOC124902436 UBXN10 BBS10 IGIP CATSPER3 PCDHA5 EDN1 ZIC4 RABGGTA ANGPT1 MPP2 ANKRD61 HS6ST1 NAT14 CDCA2 H3-3A
RPS6 TPST2 PSRC1 ESYT2 AKAP10 ZFAND4 PGBD2 MAN1A2 CORO7 SAP18 P2RY11 SACK1F PAFAH1B3 ALG13 NEFH SLC4A8 TSSK6 NBPF14 ZFP36 RNPEPL1 COX18 MAP3K14 FIG4 MRPL20 UBIAD1
PCDHB3 NUTM1 C1orf202 SFRP4 PNLIPRP2 GEMIN2 RPS27L SLC4A2 GPAA1 ISOC2 DNAJA4 SLC6A16 ZNF471 ZNF395 NTHL1 LGALS3BP MRPS30 MRPS22 LETM1 CDCA8 IDH2 GLI2 RAB11A LAPTM4A ZNF160
CHMP1B FRS2 PDLIM7 SNUPN CELF5 RNF19B ARPC1B RPS6KA1 ZNF585A RASSF4
